dobutamine-3206
Homo sapiens, Harmonizome dataset CMAP Signatures of Differentially Expressed Genes for Small Molecules

Set type: small molecule perturbation
Association: gene-small molecule associations by differential expression of gene following small molecule perturbation
Measurement: gene expression by microarray

Increased expression (98):
CA4, DCT, TK2, ENTPD1, SFXN3, COL5A1, PHLDA1, GAS7, HP, PPP1R15A, PTCRA, SMPD1, CCRL2, GK, CHST10, TPMT, PGGHG, ZNF783, VPS37A, KCNA3, CADM4, GPR63, SEMA3F, AQP4, IRF8,
TMPRSS4, PCDH8, HCFC1, PLLP, ARHGEF10, APBB2, GRIP2, PREX2, FZR1, ITGA8, PAK4, ERG, MAP2K5, PAOX, SEMA6D, SLC6A8, SYCP1, MTA1, ARHGEF4, HLA-DOA, DRD2, CALB1, RGS14, KCNK10, ZNF287,
NALF1, CFAP410, LIMK1, CNN3, FRMD4A, SCUBE3, SLC19A3, FRMD4B, THSD4, ITGBL1, SPRY4, UPP1, PRX, PSG7, THAP3, GIT1, HCK, GPR153, DUSP9, GLRA3, SETD1B, FGF18, LEPR, RARA, GABBR2,
HSPA6, LINC00597, CDHR2, RAB3B, STEAP4, GPR161, IGF2BP3, IFT54, NFKBIL1, EHD2, LOC79999, NFIB, LTC4S, PPP1R14D, JAK3, CAMK2B, ELSPBP1, CES3, TUBA3C, SLC22A4, KIF21B, C5AR1, MAN1C1

Decreased expression (99):
- CEP97 (centrosomal protein 97)
- TANC2 (tetratricopeptide repeat, ankyrin repeat and coiled-coil containing 2)
- CDK20 (cyclin dependent kinase 20)
- KPNA4 (karyopherin subunit alpha 4)
- MVD (mevalonate diphosphate decarboxylase)
- MTNAP1 (mitochondrial nucleoid associated protein 1)
- LHX6 (LIM homeobox 6)
- STAB2 (stabilin 2)
- SCYL2 (SCY1 like pseudokinase 2)
- H2AC17 (H2A clustered histone 17)
- HNRNPA3P1 (heterogeneous nuclear ribonucleoprotein A3 pseudogene 1)
- KMT5A (lysine methyltransferase 5A)
- ZC3H12A (zinc finger CCCH-type containing 12A)
- MATK (megakaryocyte-associated tyrosine kinase)
- ASH1L (ASH1 like histone lysine methyltransferase)
- VPS50 (VPS50 subunit of EARP/GARPII complex)
- LYPLA2P1 (LYPLA2 pseudogene 1)
- PDK1 (pyruvate dehydrogenase kinase 1)
- RAC3 (Rac family small GTPase 3)
- ZDHHC18 (zDHHC palmitoyltransferase 18)
- ARRB1 (arrestin beta 1)
- LYZ (lysozyme)
- CFAP69 (cilia and flagella associated protein 69)
- ANXA2P3 (annexin A2 pseudogene 3)
- EXOC5 (exocyst complex component 5)
- SLC16A10 (solute carrier family 16 member 10)
- ACAD10 (acyl-CoA dehydrogenase family member 10)
- LRP2 (LDL receptor related protein 2)
- ZNF573 (zinc finger protein 573)
- SLC22A14 (solute carrier family 22 member 14)
- ATAD5 (ATPase family AAA domain containing 5)
- HMGB3P1 (high mobility group box 3 pseudogene 1)
- ADAM15 (ADAM metallopeptidase domain 15)
- EHMT1 (euchromatic histone lysine methyltransferase 1)
- WDR62 (WD repeat domain 62)
- SLC17A5 (solute carrier family 17 member 5)
- TAF1A (TATA-box binding protein associated factor, RNA polymerase I subunit A)
- FOSL1 (FOS like 1, AP-1 transcription factor subunit)
- TCTN2 (tectonic family member 2)
- SLC12A8 (solute carrier family 12 member 8)
- NPFFR1 (neuropeptide FF receptor 1)
- ZNF253 (zinc finger protein 253)
- H1-2 (H1.2 linker histone, cluster member)
- DYNC2H1 (dynein cytoplasmic 2 heavy chain 1)
- DUSP13B (dual specificity phosphatase 13B)
- ZNF480 (zinc finger protein 480)
- OLFML3 (olfactomedin like 3)
- DCAF13 (DDB1 and CUL4 associated factor 13)
- FADS2 (fatty acid desaturase 2)
- ARHGEF26 (Rho guanine nucleotide exchange factor 26)
- CUEDC1 (CUE domain containing 1)
- GTF2H4 (general transcription factor IIH subunit 4)
- PLTP (phospholipid transfer protein)
- ETAA1 (ETAA1 activator of ATR kinase)
- TESC (tescalcin)
- TOM1 (target of myb1 membrane trafficking protein)
- H2AC15 (H2A clustered histone 15)
- NPM3 (nucleophosmin/nucleoplasmin 3)
- BMP4 (bone morphogenetic protein 4)
- CRYGC (crystallin gamma C)
- EIF5A2 (eukaryotic translation initiation factor 5A2)
- HLA-DMA (major histocompatibility complex, class II, DM alpha)
- WFDC2 (WAP four-disulfide core domain 2)
- ZNF574 (zinc finger protein 574)
- SCGB2A2 (secretoglobin family 2A member 2)
- DGCR11 (DiGeorge syndrome critical region gene 11)
- SAYSD1 (SAYSVFN motif domain containing 1)
- CLDN15 (claudin 15)
- SLC3A1 (solute carrier family 3 member 1)
- LSM14B (LSM family member 14B)
- POLL (DNA polymerase lambda)
- LARP6 (La ribonucleoprotein 6, translational regulator)
- GABRA2 (gamma-aminobutyric acid type A receptor subunit alpha2)
- FMOD (fibromodulin)
- CCDC198 (coiled-coil domain containing 198)
- CES1 (carboxylesterase 1)
- EDAR (ectodysplasin A receptor)
- DGAT1 (diacylglycerol O-acyltransferase 1)
- GTF2I (general transcription factor IIi)
- MDM4 (MDM4 regulator of p53)
- ADPRM (ADP-ribose/CDP-alcohol diphosphatase, manganese dependent)
- NHEJ1 (non-homologous end joining factor 1)
- C10orf95 (chromosome 10 open reading frame 95)
- CCDC186 (coiled-coil domain containing 186)
- PRSS16 (serine protease 16)
- TRPV1 (transient receptor potential cation channel subfamily V member 1)
- WLS (Wnt ligand secretion mediator)
- PIGQ (phosphatidylinositol glycan anchor biosynthesis class Q)
- GTF3C5 (general transcription factor IIIC subunit 5)
- OR7E156P (olfactory receptor family 7 subfamily E member 156 pseudogene)
- MCC (MCC regulator of Wnt signaling pathway)
- FKBP14 (FKBP prolyl isomerase 14)
- GNA14 (G protein subunit alpha 14)
- GLI3 (GLI family zinc finger 3)
- SPRYD7 (SPRY domain containing 7)
- FSTL3 (follistatin like 3)
- IL1RAPL2 (interleukin 1 receptor accessory protein like 2)
- TAOK1 (TAO kinase 1)
- SFT2D2 (SFT2 domain containing 2)
